# EPHA3 knockdown 96h MCF7

Organism: Homo sapiens
Source: Enrichr library L1000 Kinase and GPCR Perturbations
Set type: genes differentially expressed after knockdown, knockout, mutation or overexpression of the named gene
Resource: https://clue.io/

Up-regulated or higher (300):
AARSD1 ABHD18 ABHD6 ACKR5 ADCYAP1R1 ADGRE5 AKIRIN1 ALDOA AMELX ANKRD26 AOC4P AP1B1 AP4E1 ARFGAP1 ARHGAP24 ARHGEF1 ARHGEF15 ARPIN ASCL3 ATG10 ATG13 ATP6V0A2 ATP8B3 ATP9B ATXN3
AVPR2 B3GALT5 BCO1 BIN3 BLZF1 C14orf93 C19orf73 C22orf46P CABP2 CABYR CACNA1H CACNA2D1 CADM1 CATR1 CAV2 CBLIF CCDC91 CCNA1 CD300C CDH8 CDKL5 CEBPZ CEP250 CHRM4 CHRNA10
CHRNB2 CHSY1 CIAO3 CLUL1 CNTN5 CNTNAP1 CNTNAP3B COA1 COLQ CREBL2 CSF2RA CTBP2 CTNS CUL9 DBT DCC DDB1 DDIT4 DDN DELEC1 DIAPH2 DMRT1 DNAJC17 DPYSL4 DRC3
DRD2 DTX2 DTX3 EDA EEF1B2 EIF3M EMX1 EPO EPS8L1 ERCC2 ERN2 FAM149B1 FAM153A FAM204A FBXL15 FBXW11 FCAR FETUB FGD2 FHIP2B FHIT FKBP14 FKBPL FLJ11292 G6PC2
GAL3ST4 GCK GGCT GHRHR GLYAT GNAI1 GPR162 GPR31 GRIN2B GRM7 H2BC12 HCG4B HCRTR1 HECW1 HESX1 HOXA2 HPS5 HTR4 IDH2 IFNA14 IFNA7 IGF1R IL18BP INCENP INE1
INHBC IRF2BP1 KAZN KCNA4 KCNJ2 KCNK13 KDM3A KIF25 KIR2DS1 KIR2DS2 KIR3DL1 KLHL27 KRTAP1-3 KRTAP4-7 KRTAP5-8 KRTAP9-9 LAP3 LGALS8 LINC01587 LIPE LOC100131298 LOC100505870 LOC257152 LOC729164 LPAL2
LRTM1 MACROD1 MAGEC2 MAPKAPK5 MAPKAPK5-AS1 MAU2 MED14 MKLN1 MLLT10 MSC MTM1 MYO3A NAA35 NAB2 NAG18 NDOR1 NEBL NECAB2 NEU3 NFS1 NFX1 NHERF4 NKRF NLRP3 NMBR
NPFFR1 NPM1 NR0B2 NR2F1 NR3C1 NUDT7 NUP88 OR10H3 OR2F2 OR3A1 OR6A2 OR7E156P P2RX2 PAPPA2 PAX3 PCDH17 PCDHA5 PCDHA9 PCID2 PDC PDE4DIP PDGFRA PHF3 PLA2R1 PLAAT2
PLAC1 PLIN1 PODNL1 POLG POLH POLR1HASP PPME1 PPY2P PSG3 PTGER1 PYCR3 PYHIN1 QPCTL RAB11FIP3 RAG1 RARS2 RASSF7 RAX RBP4 RIOK3 RORC RPGRIP1L RPL27 RPL7A RREB1
RXRB RXRG SATB1 SCAI SCN8A SCO2 SDK2 SEMA7A SIGLEC7 SIRT7 SLC12A3 SLC13A3 SLC22A13 SLC24A1 SLC27A3 SLC35A3 SLC4A2 SLC6A7 SMPD2 SP4 SPP1 SPTBN5 SPX SRGAP3 SUGP1
SULT1E1 SYT12 TAF7L TAS2R3 TBX6 TCF20 TEX41 TF TGOLN2 THEM6 THRB THY1 TIMM50 TLL1 TMEM183A TMEM8B TNXB TPT1P8 TRAPPC9 TRD TREML2 TRGV5 TRIM3 TRPC5 TSHB
TTC22 TUB TXK UBTF USP49 VN1R1 VPS53 WBP2 WDR25 WNT2B WWP1 WWP2 XBP1 XYLB YIPF4 YME1L1 YWHAH-AS1 ZC3H11A ZFP69B ZNF224 ZNF250 ZNF277 ZNF280D ZNF710 ZSCAN5A

Down-regulated or lower (300):
TONSL DNAJC16 TRIP12 KCNV2 DNASE1L3 TIMCC DISC1 SLC25A36 PAX7 PLPPR2 JPH3 PXN EXOC6B TTC21B PAK2 SOX1 DNTTIP2 EXOSC4 COL18A1 UBE2N WNT6 COPS4 FOSL1 CLGN DGKE
FMO4 RBKS RPL21 BPNT1 SLC35F2 GMEB2 ALX3 CRYBA1 NAALADL1 TMEM43 CREB1 PSMC1 TTTY15 ABLIM1 APPBP2 MAGEL2 ZNF586 LRCH4 PFKFB2 NDUFAF5 PPP2CA KRT35 TMEM70 MR1 GRM1
ZPR1P1 SMG7-AS1 LRRC75B RNPS1 MAP3K9 VHL RUNX1 BCL7B MRPL19 CCDC93 DUSP3 RIF1 HES2 PURG CLIC4 CBX5 SCN5A PAXBP1 TPSD1 PIGC TRIM25 PGPEP1 MYNN GET1 ARID4B
DICER1 APBA3 SPINT2 SLITRK3 SOX14 GLRA1 GPX4 PTP4A2 OR1F2P TRIAP1 ZNF484 EIF5A SOS1 WDR83OS DDIT3 FRAT1 PPP1R8 FSCN2 UBASH3A RFX3 ZNF41 BFSP2 CYP3A43 TYMS KCNAB3
E2F3 RNF25 ZNF142 WDR62 ADAM7 MROH7 IFT22 YTHDC2 ONECUT2 CHAC1 BLTP2 DRP2 COMMD9 CCKAR GALNT1 ZNF551 CLIP2 MPL ITSN2 ZNF8 TIMM9 DHRS11 NF1 LMTK1 NME7
PPP6R1 AGAP2 MSX1 OPTN DLG1 ERH SENP2 TPR DCLK1 EEF1G KLHL23 GUCY2D RAB7A RNF2 HNRNPDL TFAM SFMBT1 POLD1 MUSK PTPN1 KPNA4 UBE2A KHDC1L MAX SPATA1
CD36 AMFR CCZ1 GPR50 IPO9 PRUNE1 CLASP2 SENP5 PPIG CLSTN1 RRP1B CYP4F2 LRFN3 FGL2 ILK MCF2L-AS1 AKT2 FOXB1 OR10C1 IRF9 RPL32 PARL MYH15 ARMC8 PGAM2
FGF18 MAN2B1 SMIM8 HDGFL3 SMAD9 VASH2 COL11A1 RPIA SLC33A1 RNF139 SBF1 TACC1 ADORA1 TICAM1 HOMER2 TMPO PTH KCNA2 CHD1 STAMBPL1 HROB TTC33 BZW1 LARP1 PFKFB1
TM4SF5 ERAP1 ZZEF1 FGF23 SPG21 TENM4 LUC7L MYL12B ZNF205-AS1 SAC3D1 KLHL29 GIT2 NXF1 HSPA8 ZMYM5 FAAP100 CLPB RDH8 USP4 MAN1A2 ZFP37 RRP8 KHDRBS1 DEDD PURA
MTHFD1 PPP1R2C PRDM9 PNMA3 ADAP1 ZFY CDYL NNT RPS27 ZNF304 MAP4K5 BATF3 PSMD2 DHX32 LBR GRIK4 GALR2 WNT11 FBXL5 SUN1 ZBED5 C6orf15 ZP2 UBE2D1 PSMD11
AP1S2 CYP2U1 IFI30 LYN SLC25A42 PPP2CB REPIN1 NCBP2 QKI NFKB2 TRAK2 C2CD5 ZMYM2 H4C13 ROBO4 SLC35F6 CYP4F8 TBR1 SCN1A CCDC70 TWF2 MYH1 YKT6 SEPTIN8 SYMPK
RPS10 TMEM50A HK3 CEP135 PGAP6 MC1R RPS6KA6 RGR ECE2 GEMIN2 SHANK2 SLC26A10P NASP NUDT1 LRRC40 RPS15A AIF1 EFNA2 PSME1 RUNX2 SORBS3 RFXANK MADCAM1 PMS2P3 RGS11
